Set: LJP009 A549 24H-ponatinib-1.11
Species: Homo sapiens
Database: Enrichr library LINCS L1000 Chem Pert
Set type: genes differentially expressed after treatment with a drug or compound
Resource: https://clue.io/

Up-regulated or higher (6):
- PHGDH (phosphoglycerate dehydrogenase)
- S100P (S100 calcium binding protein P)
- ASNS (asparagine synthetase (glutamine-hydrolyzing))
- FDFT1 (farnesyl-diphosphate farnesyltransferase 1)
- AUTS2 (activator of transcription and developmental regulator AUTS2)
- IFI30 (IFI30 lysosomal thiol reductase)

Down-regulated or lower (12):
- CADM1 (cell adhesion molecule 1)
- CCL2 (C-C motif chemokine ligand 2)
- CLDN10 (claudin 10)
- DUSP6 (dual specificity phosphatase 6)
- EXOSC4 (exosome component 4)
- GAS1 (growth arrest specific 1)
- KRT6A (keratin 6A)
- MMP10 (matrix metallopeptidase 10)
- NR4A2 (nuclear receptor subfamily 4 group A member 2)
- SCGB1D2 (secretoglobin family 1D member 2)
- SCGB2A1 (secretoglobin family 2A member 1)
- TIPARP (TCDD inducible poly(ADP-ribose) polymerase)
